Set: KISS1R knockdown 96h HCC515
Species: Homo sapiens
Database: Enrichr library L1000 Kinase and GPCR Perturbations
Set type: genes differentially expressed after knockdown, knockout, mutation or overexpression of the named gene
Resource: https://clue.io/

Up-regulated or higher (300):
ACSS3 RAD52 ZFR2 FAM3A USP19 ZBTB20 PHF20L1 ACTL7A SARDH FLJ21369 CNTNAP3B MEA1 GPR107 SPATA6 AHDC1 MYL3 RERE MBP KHK PDCD1LG2 NDUFAF5 ADM2 RO60 RAD21L1 RPS27
ENTREP2 HESX1 OR7A17 PIP5K1A CACNA1C RBM28 ARC CEACAM21 PDE7B PITPNC1 FAAH AMZ2 AGBL3 GP5 KIAA0753 KRTAP4-7 CHPF2 GRK6 APOOL LOC100508797 ZNF280B CACNA1G THPO BCL2L1 CGA
GH2 SIX2 ADO ATOX1 RPSA MYC LUZP4 HEATR6 ZFHX2 ZC3H7B SPACA1 SLC25A1 GPR85 TCL6 ASGR2 IFNB1 OR2W1 CBX4 CALCR RBPJ GPR37L1 GRK2 CD44 PCDHA2 CACNA2D3
C5AR2 NCR1 RRP9 MTMR14 RPL32 POTEKP GUCY2F MKRN2 GMNN EXOSC9 FSTL4 EPHX2 HSPA14 OR10H2 ESRRG PLA2G3 LINC01711 ZKSCAN5 SLC18A1 DRD2 INHA LPCAT1 AKIP1 SPDEF PRDM9
GPR88 SNRNP25 MYO15A MGC2752 CDON KIF17 NMRK2 SHFL TBC1D5 OR7E156P PTPN21 OGDH CXCR1 SCN7A RBM39 KISS1 ARR3 CSNK2B RAD54L2 PDE6C GRINA PRKACG ATF6B VHL ABCC9
GKN1 DGKQ GAPDH TPT1P8 CCDC134 LPL C1orf115 RHCG HABP4 LIME1 SAFB GRM7 IRF5 PLEKHA6 KLF12 CYSLTR1 KCNK13 TCF7L2 GNRHR GHRHR PDHA2 KLHL22 ALX4 UBE2O RDH8
DRD3 TBX1 RPL23A REN PDK4 FOXP3 AGPAT4 MROH9 LOC400084 JAK3 ATP5F1A EPCIP GHSR LRRC37A4P NCAPH2 PCDHGA11 BFSP2 PAPPA2 NIPA2 TTR SMG7-AS1 SRGAP2 LOC100505960 ALPI GRIK5
TSSK2 PGPEP1 TRAF1 ACOX2 HS6ST1 MAGEL2 RFXAP CTNS MICALL1 DCAF17 OXR1 VEGFB SAA3P PCDHGB6 RIC8A PRKCQ PLBD1 ZNF355P LILRP2 PKD2L1 UBASH3A KPNA6 LOC441204 SPAG11A DIS3
HSF1 GNA15 TFB1M ARHGAP35 LOC100507630 SMG7 TRANK1 SLC35F6 SLC24A1 FGF22 ZNF749 CRLF2 GABARAPL3 SMIM2 KCNJ9 CYTH4 REG1B GAS8-AS1 ZNF154 MCM6 SF3B5 USP32 WDR45 CFL1 IL12RB1
BAG6 PAX7 MAP2K5 DHDDS CEBPA OGA GPR31 FLJ11292 PUS3 ST8SIA4 C2CD2L SPTLC3 NRL ST8SIA3 KIAA1654 CPT2 LUZP1 ARMH3 BIRC7 ABCF1 MCM5 INPP4B GMEB1 ZNF460 NSA2
DNASE2B POU1F1 CAPN5 PLSCR2 SPATA31F2P BPY2 POLR3C ABCB9 BICDL1 PPY2P SIX6 KIR3DL1 OCM2 FAM90A1 ZYX LSS FBXO4 KCNB2 RPL13P5 SCAND2P DUSP21 RPS23 DNAJA4 RPL39 NCKIPSD
FBXW10B ACTA2 SNX1 BORCS8 RPL6 ARSF LPAR4 GALR3 RHPN1-AS1 TNFRSF9 ACTB RNF40 TRMT61A KIF25 AMELY TMOD2 CACNA1A OR10C1 XYLB CFLAR ANXA2 XRCC4 PRDM8 PKDREJ HPX

Down-regulated or lower (300):
SH3TC2 DDX23 ARL2 SPEN EPHA5 DOP1A RET ENTPD4 URGCP HAGH RSRP1 CELSR1 ARL15 PPIB ADAM17 HOXB3 PHTF2 KPNA3 WDR55 ICMT CEP97 NLGN1 TTC13 DGCR11 SCNN1D
GGCX CFAP44 NUP155 LMF1 AVIL IFNA10 KIAA0485 PSMD7 WDR7 FNTB PDZRN4 AMBN AVL9 VENTXP1 ORC6 YIPF6 TEDAR RNF186 IL36G CST5 RNF7 DHFR BTNL3 VPS13B WNT6
F11 SPDL1 TCEA2 RHEB MCM10 MAP7D1 MILR1 ZBTB40 DDX5 MASP1 PRSS53 LOC730227 SNED1 NGDN NUP153 PTK2B PODNL1 MIA2 VCPKMT HTN3 TMEM40 CYP39A1 SPIN2A NDUFB2 USP21
ASCC1 TBC1D8B FBXO21 MON2 SH3BP1 TRIM10 COG7 SLC5A2 RETN TAS2R16 PRKAA2 TARDBP KLKB1 COQ7 LRPPRC CDK13 ZDHHC13 PUS1 SEMA4A BSDC1 TLE1 METTL5 HTR1F BCL2L2 ASPA
LOC646934 ASF1B FSTL3 TIA1 GCLM PNLIPRP1 TMEM151B PIWIL1 KCNK7 GOT2 CRKL HMOX2 RND3 FAM168B ENDOU TUBG2 AGRN SNRK AMACR S100A8 PTPRC CHAF1B HDAC4 TENT4A BAZ1A
CRHBP RPS16 SMPD1 KIF4A TNPO2 TNR ANKRD12 H2AP KLHL11 PLCB2 CIAPIN1 SPTLC2 OCRL PEX7 LY6G6C H2AC16 COL8A1 LYPD1 PRMT2 ATP6V1A IL2RB THAP11 PFDN1 ATP5PB PLN
ALS2CL PDGFRA DIPK1A SLC20A2 LINC00474 EVPL CYP27A1 PTH1R AKAP9 HRH4 CCNB1 PKP4 KCND3 MINAR1 PCYOX1 RASL10A LOC157562 PRMT3 KPNA1 ZNF236 LAS1L SFRP5 WNK1 CEP68 IFT38
SLURP1 DNA2 SMPD3 ARK2N LGALS13 MCM9 TSSK1B INHBA FEV CMKLR2 ZNF638 FRS3 PTH2R ALG12 TRMT1 PRKCI RABGAP1 ACOX1 KAZN CDSN SYCE1L PDK3 SCN9A ATP11A RANBP17
ADGRL1 LOC79999 TAF2 SKIC3 FZD7 STX16 CUZD1 PDGFD NME1 CAMK2G EEF2KMT TUBGCP5 DLX5 PGP MAX SLC25A5 SYNGR4 NOL9 PAAF1 POU2F3 EMC1 PSME3IP1 OSBPL10 MAP2K4 SLC25A38
SLC67A1-AS MGC4859 PAFAH1B2 ITIH3 DNAJC16 GSTCD LEF1 ELAVL2 SCML2 ATG10 TBX6 GLS2 LENEP ELP4 PTPRO PIN4 AMOT AGER LIMS1 KRT35 POLQ GLMN IFNA5 LRRC14 METTL2B
TRIM14 KAT5 SAXO6 HIVEP1 ALOX12 GPX7 TFCP2L1 SMYD5 KIF13A GPR75 GPR161 ASS1 CAVIN2 TMX4 RIF1 VKORC1 GTF3A CHMP7 TRIT1 GPD2 ARHGEF5 SRSF5 H2AC15 CCDC85B PSG9
PRF1 MTOR MCUB PLEKHM1 HCG4B MAPK14 NAB1 CSRP1 GBE1 WSB2 PDLIM4 TBX4 SLC11A2 SCARA3 ABCG4 ZNF10 CPNE7 MED13 TEX11 BUB1 TSC22D1 TCIM INSL5 IDH1 OR2B6
